Organism: Homo sapiens
Source: Harmonizome dataset Tahoe Therapeutics Tahoe 100M Perturbation Atlas
Set type: drug perturbation
Association: gene-drug perturbation associations by differential expression of gene following drug perturbation
Measurement: gene expression by RNA-seq

Increased expression (100):
MAGI2, GRB10, SMAD3, HMGA2, SDK1, SIPA1L1, ABTB2, EFNA5, ZSWIM6, CAMK1D, AGAP1, ABL2, FNDC3B, ARIH1, NHS, TRIO, HIVEP2, SOD2, PLOD2, IMMP2L, CD44, ASPH, ITPR1, AADAC, GBE1,
ASCC3, LRMDA, NEDD4L, EXT1, CD55, INTS6, NRG1, PARD3, CDH13, CDK14, TAS2R14, MYO10, ATXN1, PALM2AKAP2, CACNA2D3, GFPT2, NTN4, RAD51B, MBNL1, MSRB3, DPYD, DST, FER, PDLIM5, PRKCA,
FAM107B, ERN1, INPP4B, SLC4A7, GALNT18, PPFIBP1, ZNF638, RICTOR, NAP1L1, TANC2, SLC5A3, MAML3, DSCAM, NCOA7, IGF1R, DIP2C, SOS1, IFI44L, GRIK5, GLIS3, SP100, GLS2, MED13, PRG2, CCSER1,
GNGT1, KCTD16, EHBP1, PEAK1, VPS13B, MAML2, RAI14, WLS, MACF1, ADIPOR2, SSBP2, FBN1, PTK2, ARID1B, PCBP2, ADAMTS14, LOXL2, GLCCI1, MKLN1, ERRFI1, EPS8, SAMD9, LOX, RALY, GALNT1

Decreased expression (100):
TMSB10, NAMPT, HIF1A, IGFBP3, HSP90B1, VIM, MT2A, NPC1, P4HB, PTMA, PTPN12, ABCA1, ZFP36L1, PRRC2C, RAB27B, ZEB2, S100A6, NRP1, LRRFIP1, SETD5, PDIA3, FTL, GPRC5A, ZMYND8, OSMR,
MAP1B, STC1, IBTK, CDCP1, AKAP12, UBA6, RNF24, GOLGA4, NDRG1, ESCO1, SPRED2, DAB2, B2M, GPAT3, ENO2, RALA, RPS19, SERPINE1, RBPJ, RNF149, ARHGAP5, UGCG, JMJD1C, MRPS6, HAS2,
GCC2, DSE, LMAN1, CAB39, VEGFA, SOS2, KLF6, DPYSL3, H1-0, SEC23A, KMT2E, RTN4, SOX4, RPS6, KMT2A, TM4SF1, BMAL2, IFI16, PFKFB3, PTGIS, SRSF11, LUZP1, PELI1, SNX9, WASF2,
IFI6, RBM39, LRRC49, ARL4C, CANX, WARS1, TGFBR2, POTEF, GOLPH3, RNASE1, HMGA1, NUCB2, RPL36, DUSP6, AGFG1, ZBTB7A, HM13, CLMP, SRRM2, EIF1, ARID3B, KLF7, ADAM28, PFN1, ZFC3H1

Gene list: Busulfan_NCI-H1792
Busulfan perturbation in NCI-H1792 cell line (Tahoe Therapeutics)
